# LJP006 LNCAP 24H-fostamatinib-10

Organism: Homo sapiens
Source: Enrichr library LINCS L1000 Chem Pert
Set type: genes differentially expressed after treatment with a drug or compound
Resource: https://clue.io/

Up-regulated or higher (40):
TIMP1, AURKA, ASCL1, PLEKHB1, CXCR4, CAPN2, TNIK, CDKN1A, TMEM47, IFI27, ANKRD28, SPARC, TRD, TRDV3, NCAM1, MTSS1, CES1, GPM6B, NUSAP1, RAB38, TUBB2B, GLUL, YKT6, RNASE1, HMGB3,
TOP2A, CXADR, ENO2, SRC, LGR5, TGFBR3, BEX1, MELK, LMO3, RRM2, DTL, ID4, H2BC8, H2AX, TMOD1

Down-regulated or lower (71):
STC2, AGR2, ATF5, FLRT2, CHPT1, EIF4EBP1, ACP3, NUPR1, LAMB1, PCK2, CAP2, CD24, MEIS1, ATP1B1, CA12, CLIC4, TACSTD2, CFD, LHFPL6, ITGAE, DDIT4, CKAP4, LEPR, TPM1, SERTAD2,
ALDH1A1, ALDH1A2, ITGA6, S100P, CEACAM1, CALD1, LYPLA1, PEG3, DST, SLC38A1, RBPMS, ASNS, GULP1, GALNT12, TSPAN4, SERPINE2, SPINT2, HERPUD1, FABP4, HSP90B1, NIBAN1, PEG10, PPP1R3C, TSC22D3, CHAC1,
NREP, GATA3, RPL39L, CNN1, NEFM, FBN1, IQGAP2, STEAP1, NPR3, IGHM, ACSL3, SLC7A5, CXCL12, RPIA, CCNG2, TRIB3, HMGCS2, JCHAIN, CD52, SYNM, SPDEF
